SCYL3 knockdown 96h HA1E
Homo sapiens, Enrichr library L1000 Kinase and GPCR Perturbations

Set type: genes differentially expressed after knockdown, knockout, mutation or overexpression of the named gene
Resource: https://clue.io/

Up-regulated or higher (300):
LOC100130331, UNC45A, CYP2D6, NAB1, NEU2, CERK, PACC1, ZNF287, OSBPL10, ATG3, FAM66D, RNGTT, EP400, SCNN1G, VIM, ESRRA, SGCD, PRDM10, EPB41L5, ATG10, ZBED4, PRUNE1, ITFG2, PRPF31, ZSCAN26,
OR12D2, TNFRSF4, TMPRSS6, TNKS, CLK2, TLL2, DPYS, POLDIP3, PHF8, AZGP1P1, CCR4, SEMA6D, TNR, MED31, SLC22A2, PKD2L2, VPS41, NRDE2, HERC4, CD209, SUOX, OR7C1, LCMT2, URB1, PRDM2,
MSH6, CASR, RAB11FIP1, SCAND2P, KDM4A, SLC13A3, INCENP, CCNE2, DVL2, ASCL3, NENF, TBC1D29P, AFF2, MAST2, CBFA2T2, ZNF460, AKIRIN2-AS1, ALK, MTRF1L, HAND2, UTF1, GRM6, DLGAP1, GM2A, FANCC,
PTPRS, CROCCP3, CDKL2, SMARCA5, PDPR, TTC38, RPS6, CIITA, KLHL25, LOC51145, CNGB3, DNAH2, CPT2, MSL3, GAS8-AS1, RHEB, GPX5, SCUBE3, OSBPL7, AHI1, RNF185, GPR45, INPP5B, CFAP70, NHERF4,
SLC34A1, ABCD4, PCNX2, GSTCD, PPCS, NPAT, E2F2, RECK, RXRB, LOC730227, NAGA, ZNF208, NIPBL, MAMLD1, TRPV5, GPR143, MAP3K12, ARFIP1, CEP41, GPR22, COX10, PRIM2, IAPP, RAD51D, EFR3B,
ZBTB7C, SNX29, EFNB3, HLA-DRB4, LDLRAD4, VEZT, N4BP2L1, ZNF75D, RTEL1, DUSP6, SLC39A9, AVPR1A, DAB1, SZT2, PPP5C, DNAJC11, PASK, B3GALT4, MPV17, SEMA4F, AQR, ELAC1, IL1RN, PROS1, CAMK1,
ZNF3, HSD17B14, CXXC4, DEFB126, SARS2, ZNF816, C14ORF56, GRTP1, CDK5R1, TBC1D22A, ZNF235, MCM4, DNAJC4, ALKBH4, GP5, NSD3, SMIM8, ARMH3, FAM86C1P, TAS2R7, DMC1, SNORA21, VPS13B, LIN7B, ZKSCAN8,
COLEC10, EPHA1, LOC257152, ACADS, TBX2, AKAP5, ZCCHC4, LOC100507164, GSTM4, MCM3AP, TGS1, GEMIN8, ING2, ADAM20, RGS12, KCNK13, MMACHC, XRCC1, KSR1, ACOT11, DGKE, SSTR4, N4BP2L2-IT2, CLCN4, LYZL6,
TFPT, KIAA1654, PAX3, EMILIN2, TAOK3, GP6, MRPS12, BTRC, SNRPA, RHO, FLJ13224, CYTH1, HSPA12A, FMO6P, CACNB4, TACR1, PPARA, SIK2, TLN2, TAS2R4, SLC38A10, AIP, RDH8, LARP7, LPAL2,
KCNAB2, ZNF384, MAFB, HTR1A, IRGQ, PGLYRP4, POLR2J4, DNAH3, SPN, CNTLN, APEX2, PDGFB, P2RX2, CDK13, HFE, RB1, PRKAR1B, ZBTB14, ZNF444, FN3K, ATF7IP2, SCIN, TM2D1, ZNF224, AGL,
RAD52, FOXRED2, NF1, MSH2, C22orf46P, CEP162, GUCY1A2, TAF6L, PTPRJ, ERC2-IT1, RPS28, SYT5, ZNF510, FSTL4, POU6F1, ACVR2B, AGR2, HCRT, RFXAP, CLUL1, BRS3, PAPOLG, DLGAP2, PRO2012, IL23A,
MGAT5, MED9, HS3ST1, TGFBR1, CDK2, RRN3P1, EYA3, ZNF79, MSRA, MTARC2, MTNR1A, GNPTAB, MTMR8, SNX13, RRH, LFNG, RREB1, MRPS18C, MAPK8, HECW1, ZNF362, PRKDC, PREX2, FRAS1, IFNA7

Down-regulated or lower (300):
SYDE1, CEP85, PXN, CACNA1S, ZNF276, CD244, PDE11A, ACTL7A, COL11A2, ELOA, TAGLN, SMURF1, LSM12, KCNH4, P2RX3, SEC14L3, PXDN, GNAT1, DUS2, PRX, OCLM, LDHAL6B, TRAIP, HCRTR1, HYAL3,
SCAMP2, AVPR2, CADM3, LRIT1, RBM25, SSTR1, MORC2, MCF2L-AS1, FIP1L1, MVK, XCR1, CCIN, ACTL7B, TEX28, H1-6, KAT8, NECTIN1, OPRM1, CABP2, MYH15, CCDC57, GMIP, EXOC6B, URB2, HTR7P1,
XRCC4, TMCO1, BRF1, PSMC1, NR2F6, PDE1C, PSMB5, AP3S2, SHCBP1L, CPNE6, KLK15, RAI14, DOK3, ANAPC13, MIP, PCNX1, ABCC9, TSSC4, CACNB1, AKAP4, NTN3, PDHA2, INSL6, FGF18, LILRP2,
MAPRE3, EFNA2, SLC6A5, PELP1, SLC6A2, KDM4D, FOXL1, HRH2, ABHD8, WDR55, PYGO1, CCDC70, GABRR2, VARS1, LILRA5, FUT5, TMPRSS5, PDE6G, CDKN2A-AS1, MOS, PDZD7, THOC5, SLC4A1AP, FZR1, TBL1Y,
MAP3K10, GHSR, ABCB11, DNAJA2, CATSPERG, OTOF, RAI1, ADRA2B, SBSPON, CRKL, IL5RA, HOXD12, MIIP, SLC66A1, MYCNOS, TAFAZZIN, ZNRF4, ZNF639, TMEM238L, CRYBB2, GPR173, UBE3A, CRACDL, ZBTB32, SCN10A,
RS1, B4GALT2, LDHC, GPR50, VAV1, FLJ20712, CHML, ART1, CACNA1I, USP22, PIGL, DRG1, IZUMO4, ZBP1, GRIP2, PPCDC, OGFOD2, COL4A1, FANCA, TNFRSF9, COLQ, CDKN2D, H2BC11, FKBPL, ASIC3,
MYC, HOXA6, IRS4, CALCOCO2, PARP3, CCN1, CEP350, STK38, RSPH14, TIMM17A, SNCG, IST1, KEAP1, MUC8, PIK3C2A, MORF4L2, CFAP410, CNKSR1, SLC35B1, KPLCE, MMP25, CATSPERZ, SOX14, WNT6, ZNF764,
OR2F1, MYO9A, CCND1, RPLP0, CACNG1, GPR32, DENND6B, GUCA1B, ACADVL, CCT8L2, CCN2, CABP5, KLC2, TCP11L1, ELL, HOXA4, TNXB, BNIP1, MVD, PSORS1C1, CDK5RAP1, COIL, CHRD, SAMD4A, PLA2G3,
ARPP19, HEXA-AS1, CEMP1, ZFTRAF1, FBXL5, ASIC4, FBXO24, TPSG1, SMTN, GK2, CHAD, SLC29A2, RBBP9, CDKL5, EDC3, DNTTIP2, AKAP8L, STOML1, FOXN2, FNDC8, SYPL1, CDC25C, KLHL35, CYRIB, DCTN2,
LRCH4, TCF3, PRDM9, IGSF9B, TAOK2, OBP2A, CEP63, CYP2A7P1, GAGE1, EIF2B5, TEDAR, DUSP13B, TNP2, TSSK2, KARS1, BLZF1, JAK3, GSK3A, PEX16, CD2BP2, IKZF4, ADGRF1, ZSCAN2, SNTB1, MAL,
ADGRE3, NPY6RP, ESS2, KPNA2, RBMS2, CDK20, UCN, YY1AP1, C2CD5, GAPDH, VCPIP1, NAA80, PPP4R2, OPRL1, IGHA1, ZCWPW1, IL3, PADI4, CRHR1, ELL2, PEG10, BTBD7, KLHL20, TBX1, TRBV10-2,
MTHFD2, MATN1, LOC100506571, INKA2, PCDHA2, CYP2W1, SGF29, WDR33, POPDC2, NFIX, AIMP1, PHF7, EIF5B, OR2H2, ADAM3A, CRYBA1, POLG, KRT37, GHITM, ONECUT2, GPATCH3, ESRRB, GIT2, RND3, SENP5
